Gene list: CPC020 MCF7 6H-BRD-K52522949-10.0
Species: Homo sapiens
Database: Enrichr library LINCS L1000 Chem Pert
Set type: genes differentially expressed after treatment with a drug or compound
Resource: https://clue.io/

Up-regulated or higher (150):
- ABR (ABR activator of RhoGEF and GTPase)
- ACADL (acyl-CoA dehydrogenase long chain)
- ACOX1 (acyl-CoA oxidase 1)
- ADAM20 (ADAM metallopeptidase domain 20)
- ADSL (adenylosuccinate lyase)
- AGPAT1 (1-acylglycerol-3-phosphate O-acyltransferase 1)
- AGRN (agrin)
- AKAP17A (A-kinase anchoring protein 17A)
- AKR1C2 (aldo-keto reductase family 1 member C2)
- ALAS1 (5'-aminolevulinate synthase 1)
- ALDH18A1 (aldehyde dehydrogenase 18 family member A1)
- ALDH1B1 (aldehyde dehydrogenase 1 family member B1)
- AMDHD2 (amidohydrolase domain containing 2)
- ANK1 (ankyrin 1)
- ANKRA2 (ankyrin repeat family A member 2)
- APAF1 (apoptotic peptidase activating factor 1)
- APOE (apolipoprotein E)
- ARFIP2 (ARF interacting protein 2)
- ARFRP1 (ARF related protein 1)
- ARHGAP28 (Rho GTPase activating protein 28)
- ARL4C (ARF like GTPase 4C)
- ART3 (ADP-ribosyltransferase 3 (inactive))
- ATAD2 (ATPase family AAA domain containing 2)
- ATXN2L (ataxin 2 like)
- AURKA (aurora kinase A)
- BAP1 (BRCA1 associated deubiquitinase 1)
- BAX (BCL2 associated X, apoptosis regulator)
- BIRC2 (baculoviral IAP repeat containing 2)
- BMAL1 (basic helix-loop-helix ARNT like 1)
- BNIP1 (BCL2 interacting protein 1)
- BNIP3 (BCL2 interacting protein 3)
- C10orf95 (chromosome 10 open reading frame 95)
- C6orf120 (chromosome 6 open reading frame 120)
- CA12 (carbonic anhydrase 12)
- CA5BP1 (carbonic anhydrase 5B pseudogene 1)
- CACYBP (calcyclin binding protein)
- CALCRL (calcitonin receptor like receptor)
- CAMK2B (calcium/calmodulin dependent protein kinase II beta)
- CAPN9 (calpain 9)
- CASQ2 (calsequestrin 2)
- CCDC144A (coiled-coil domain containing 144A)
- CCNA1 (cyclin A1)
- CCNA2 (cyclin A2)
- CCND2 (cyclin D2)
- CD33 (CD33 molecule)
- CD3E (CD3 epsilon subunit of T-cell receptor complex)
- CD8B (CD8 subunit beta)
- CDC20 (cell division cycle 20)
- CDIP1 (cell death inducing p53 target 1)
- CDK13 (cyclin dependent kinase 13)
- CDKL3 (cyclin dependent kinase like 3)
- CDKN2A (cyclin dependent kinase inhibitor 2A)
- CDKN2D (cyclin dependent kinase inhibitor 2D)
- CDS2 (CDP-diacylglycerol synthase 2)
- CEP68 (centrosomal protein 68)
- CHIT1 (chitinase 1)
- CHMP4A (charged multivesicular body protein 4A)
- CHRDL1 (chordin like 1)
- CLCN7 (Cl-/H+ antiporter 7)
- CLU (clusterin)
- CMPK1 (cytidine/uridine monophosphate kinase 1)
- COL18A1 (collagen type XVIII alpha 1 chain)
- COL1A1 (collagen type I alpha 1 chain)
- COPS7B (COP9 signalosome subunit 7B)
- COPS8 (COP9 signalosome subunit 8)
- COPZ2 (coat protein complex I subunit zeta 2)
- CPNE3 (copine 3)
- CRH (corticotropin releasing hormone)
- CRISP1 (cysteine rich secretory protein 1)
- CSNK1G2 (casein kinase 1 gamma 2)
- CTBP2 (C-terminal binding protein 2)
- CTSS (cathepsin S)
- CXCR5 (C-X-C motif chemokine receptor 5)
- CYP2A7 (cytochrome P450 family 2 subfamily A member 7)
- DAPK1 (death associated protein kinase 1)
- DBH (dopamine beta-hydroxylase)
- DCLK1 (doublecortin like kinase 1)
- DDX52 (DExD-box helicase 52)
- DENND5B (DENN domain containing 5B)
- DHRS12 (dehydrogenase/reductase 12)
- DICER1 (dicer 1, ribonuclease III)
- DKFZP434A062 (uncharacterized LOC26102)
- DLGAP1 (DLG associated protein 1)
- DMTN (dematin actin binding protein)
- DNAH3 (dynein axonemal heavy chain 3)
- DNASE1L3 (deoxyribonuclease 1L3)
- DNMT3L (DNA methyltransferase 3 like)
- DST (dystonin)
- DUSP1 (dual specificity phosphatase 1)
- DUSP22 (dual specificity phosphatase 22)
- ELK1 (ETS transcription factor ELK1)
- ELP4 (elongator acetyltransferase complex subunit 4)
- EMG1 (EMG1 N1-specific pseudouridine methyltransferase)
- EN2 (engrailed homeobox 2)
- ENSA (endosulfine alpha)
- ERBB3 (erb-b2 receptor tyrosine kinase 3)
- ESRRA (estrogen related receptor alpha)
- ETV2 (ETS variant transcription factor 2)
- EXOC7 (exocyst complex component 7)
- F10 (coagulation factor X)
- FBL (fibrillarin rRNA 2'-O-methyltransferase)
- FBXO24 (F-box protein 24)
- FN1 (fibronectin 1)
- FOSL2 (FOS like 2, AP-1 transcription factor subunit)
- FRS2 (fibroblast growth factor receptor substrate 2)
- FSHB (follicle stimulating hormone subunit beta)
- FXYD5 (FXYD domain containing ion transport regulator 5)
- GADD45A (growth arrest and DNA damage inducible alpha)
- GHR (growth hormone receptor)
- GNAI3 (G protein subunit alpha i3)
- GRK6 (G protein-coupled receptor kinase 6)
- GRN (granulin precursor)
- GTF2H3 (general transcription factor IIH subunit 3)
- H2AX (H2A.X variant histone)
- HBS1L (HBS1 like translational GTPase)
- HERC6 (HECT and RLD domain containing E3 ubiquitin protein ligase family member 6)
- HSPH1 (heat shock protein family H (Hsp110) member 1)
- ISOC1 (isochorismatase domain containing 1)
- JAG2 (jagged canonical Notch ligand 2)
- KAT8 (lysine acetyltransferase 8)
- KCNJ13 (potassium inwardly rectifying channel subfamily J member 13)
- KIR3DL1 (killer cell immunoglobulin like receptor, three Ig domains and long cytoplasmic tail 1)
- MAMLD1 (mastermind like domain containing 1)
- MLLT11 (MLLT11 transcription factor 7 cofactor)
- MXI1 (MAX interactor 1, dimerization protein)
- NAXD (NAD(P)HX dehydratase)
- NFIB (nuclear factor I B)
- NOTCH1 (notch receptor 1)
- NRG1 (neuregulin 1)
- OGFRL1 (opioid growth factor receptor like 1)
- PLS1 (plastin 1)
- PPIG (peptidylprolyl isomerase G)
- PPP6R1 (protein phosphatase 6 regulatory subunit 1)
- PROM1 (prominin 1)
- PRPF18 (pre-mRNA processing factor 18)
- PTK2B (protein tyrosine kinase 2 beta)
- RAB3GAP2 (RAB3 GTPase activating non-catalytic protein subunit 2)
- RASA1 (RAS p21 protein activator 1)
- RELB (RELB proto-oncogene, NF-kB subunit)
- SPIDR (scaffold protein involved in DNA repair)
- TAF7L (TATA-box binding protein associated factor 7 like)
- TCP10L3 (t-complex 10 like 3 (pseudogene))
- TGFB2 (transforming growth factor beta 2)
- TRANK1 (tetratricopeptide repeat and ankyrin repeat containing 1)
- VCAM1 (vascular cell adhesion molecule 1)
- VWA7 (von Willebrand factor A domain containing 7)
- ZNF586 (zinc finger protein 586)
- ZNF821 (zinc finger protein 821)
- ZNF862 (zinc finger protein 862)
- ZNF91 (zinc finger protein 91)

Down-regulated or lower (123):
ABCE1, ACSBG1, ACTR2, ACTR5, ADCY2, ADD3, ADRA1A, ADSL, AKT3, ALDOC, ALX3, AMELY, ANKRD12, ARAP2, ARHGAP25, ARHGAP28, ARHGEF17, ARID4B, ASGR1, ASMT, ASXL2, ATG9A, ATP2A3, ATP6V0C, ATP6V0E1,
ATP9A, B3GALT1, BAHCC1, BAZ2A, BBS4, BMP4, CAPZA2, CAPZB, CASP3, CCHCR1, CD3G, CD4, CD81, CD86, CGGBP1, CHD3, CISD1, CLN3, CREB3L1, CROCC, CSPG5, CTSE, DAXX, DBP, DCAF8,
DIMT1, DMAC2L, DMP1, DNAH17, DNAI2, DNAJC4, DNASE1L1, DOCK6, DPP6, DSP, EDA, EIF5A, ELK4, EP300, ERAP1, EYA2, FAM171A1, FBXO11, FDFT1, FGA, FHL2, FKBP4, FOXM1, GABRR2, GAL,
GAS2, GGCX, GNG11, GNPDA1, GPR161, HAUS5, HBB, HFE, HLA-DMA, HLA-DRA, HMG20B, HRC, IFNA2, IGHM, JMJD6, KBTBD2, KCND3, LINC01565, LOC100170939, LPGAT1, METRN, METTL4, MNAT1, MOG, MYO1F,
NOC2L, NOSIP, NPRL3, NUP214, NUSAP1, P2RY13, PAPPA2, PCM1, PDE4DIP, PRR15L, PUS7L, QKI, RAB3GAP1, RAC2, RFX5, RPAP1, SMNDC1, TCERG1, TMCO1, TRAPPC6A, TUBB6, USP14, VPS72
